LAMP3 KD human GSE29009 sample 1541
Homo sapiens, Enrichr library Gene Perturbations from GEO

Study: GSE29009
Set type: genes differentially expressed after knockdown, knockout, mutation or overexpression of the named gene
Resource: http://www.ncbi.nlm.nih.gov/geo/

Up-regulated or higher (272):
TPM2, CAVIN1, CITED4, CHPF, TRIO, TMEM158, TSPAN10, LIMS2, EDN2, TPM1, CAV2, EXT1, GLS, ACTN4, PLOD1, COL5A1, DOCK10, CCN5, KCNMB1, PTGER4, RNF150, GBP2, MYOF, MICB, CA9,
NREP, MRPL34, ACOX3, RNY4, STMN3, TUFT1, THY1, DDAH1, YWHAH, PALLD, TGFBI, MYL6, PRUNE2, SNAR-A1, TNNC1, CAPZB, FLNB, CHCHD10, DAPK3, TRIM47, TAGLN, LGALS1, LBH, COL4A1, PLP2,
MAMDC2, CNN1, FURIN, CAPRIN2, CALD1, CLIC3, IGFBP5, SRF, PPP1R18, SPHK1, KRT7, FBXO32, CDC34, PTHLH, IER3, TXNRD2, TGFB2, MYLK, CHTOP, ACTC1, SLC9A2, PLAU, TIMP2, TUBB3, TTC17,
MSRB3, TPM4, PTMS, PDLIM5, PEA15, ITGAV, HBEGF, IGFBP7, SH3RF2, UCN2, ADGRG1, KRT80, HMG20B, MIR503HG, SPOCD1, SLC25A23, CSRP1, TEK, PIP5K1C, GADD45B, TMSB10, MRPL12, EDN1, RNY5, F3,
CCN2, PRPSAP1, LASP1, SFN, TIMP3, ATOSB, TNFSF9, PDLIM7, COMMD7, JUN, STK40, EHD1, MRPL41, NGF, IL32, C5orf46, CCN1, RNY1, TGFB1I1, RIPOR1, PHLDA2, TNFRSF12A, NBL1, PIEZO1, ACTA2,
UBALD1, CRISPLD2, GNG12, CD81, FSCN1, SPANXA2, TIPE3, MYADM, ALDH1B1, CD70, EMP3, LIMA1, SLC25A4, SLC2A1, TUBB6, SUGCT, CA12, DIRC3, SERPINE1, CRYAB, KLF6, FJX1, RRAS, JUNB, CLPTM1L,
PLS3, C11orf24, CNN2, TAP1, SERTAD4-AS1, HACD1, GLIPR1, DPYSL3, BCAR3, PGM2L1, MYL9, TENT5B, DUSP1, TBC1D2, COL18A1, AMY1C, ITGA3, RPL8, CLDN1, TRIP6, MARCHF4, KRT75, MAPKBP1, ZYX, CENPV,
JPH2, PPP1R15A, SCG5, KLHL36, ADM, CSRNP1, COL7A1, VCAN, P2RX5, PHLDB1, NPDC1, NKX2-5, MUS81, TXNIP, MT2A, BDKRB1, IFFO2, CDH2, FOXS1, GLIPR2, TNC, NACC2, BCYRN1, VCL, P3H2,
ADAM19, GAS6, DUSP5, ZSWIM4, NUAK2, DCBLD1, SRM, PPP1R13L, EHBP1L1, GBP1, ACTG1, ABLIM3, IL7R, SCARB1, FOXD1, PEDS1-UBE2V1, VIM, GARS1, VPS37C, RPLP2, CFL1, ABCA1, ITGA5, THBS1, RAB11FIP5,
ARHGDIB, MFSD12, ANKRD1, BBOF1, CTXN1, FERMT2, EVA1A, ENO2, HRCT1, XPO6, MSRB1, CAV1, PLAUR, GADD45A, ALPK2, FOSL1, EMD, WDR1, FHL3, DKK3, ACTG1P4, NEXN, RUSC2, TCIM, CDKN1A,
AVL9, CAP1, CRIM1, ACTG2, SPANXC, KRT16, FZD2, FSTL3, PFN1, MYH9, ZDHHC7, KRT17, ACTR2, FLNA, COL1A1, ACTN1, BCAR1, GLRB, PFKFB4, MAP1B, SGSH, MAP7D1

Down-regulated or lower (328):
ABCA4, ABHD3, ACTR6, ACY1, ADARB1, ADD3, AHI1, AIF1L, AKR1B10, ALDH1A3, ALDH3A1, ALPL, AMER1, ANKFN1, ANKMY2, ANPEP, ANXA10, AQP3, ARHGEF35, ARL5A, ASAP3, ATG16L1, ATOH8, ATP7A, B9D1,
BIVM, BLOC1S1, BMP2, C1RL, CADM1, CALM3, CAPZA2, CASP1, CBFB, CCL2, CCN3, CCNB1, CDC25C, CDC26, CDCA3, CDK1, CDKN3, CENPF, CEP44, CFH, CGA, CHAF1B, CHAMP1, CHD7, CHRAC1,
CISD2, CLDN11, CLDN12, CNOT11, CNST, CNTRL, COA6, COIL, COQ10B, COQ8A, CPS1, CPSF2, CTDSPL, CTSC, CUTC, CXCL1, CYB561A3, CYP1B1, CYP4F11, DDX60, DEK, DENND11, DENND2D, DEPTOR, DHRS3,
DNAJC12, DOLPP1, DTL, DUT, E2F5, EDEM1, EIF1B, ELOVL6, ERGIC2, ERH, ERMP1, EYA4, F2RL1, FAM117B, FAM133A, FAM168B, FAM43A, FAM81A, FBXO34, FLJ43681, FOXO4, FOXQ1, FRMD3, FTH1P3, GAS1,
GATA2, GCHFR, GLCE, GON7, GSTO2, H1-2, H2AX, H4C8, HADH, HAT1, HERC5, HLA-DRB3, HLTF, HMGB2, HMMR, HOXA11-AS, HOXA13, HOXA5, HOXC13, HPF1, HSPE1, ID2, IFIT2, IGSF10, IMMP2L,
IMPA2, IQGAP2, ISG20, ITGB3BP, IVNS1ABP, JPH1, KAZALD1, KCNJ2, KCTD12, KIAA1549, KIF11, KIF5C, KLF9, KLHL8, KRR1, KRT24, LAMP3, LANCL1, LAP3, LCN2, LMNB1, LOC283070, LOC644936, LPAR1, LPL,
LRP8, LRRC58, LRRC8D, LXN, LYPD6B, LZIC, MACROD1, MAL2, MALL, MAOA, MAP7D2, MAPRE2, MARCKSL1, MCCC1, MCM2, MCPH1, MEF2C, MFAP5, MICU1, MLEC, MMD, MN1, MRPL13, MT1F, MTMR9,
MTX3, MYH10, NAB1, NADK, NAPB, NASP, NCAPD2, NCAPG, NDC80, NEK2, NETO2, NFIB, NMU, NOTCH3, NPNT, NR1H3, NUSAP1, OASL, OLR1, OSGIN2, OTULINL, PABIR2, PABPC4L, PBK, PCMTD1,
PDE3A, PDE3B, PDE7B, PDGFRL, PDK4, PDSS2, PEG10, PERP, PGBD3, PHACTR2, PI3, PID1, PIR, PLA2G4A, PLK1, POGLUT3, POLR1F, PPP1R2, PREP, PRIM1, PRPSAP2, PRRT3, PRRX2, PSCA, PTGS2,
PTTG3P, RAB22A, RAB38, RAB8B, RAP1GAP, RBM34, RBMX, RDH10, RDX, RERG, RGCC, RGS2, RN7SK, RNA5S9, RNF182, RNU1-1, RNU1-28P, RNU1-3, RNVU1-18, RNVU1-7, ROR2, RPL14, RPL23A, RPL7, RPS28,
RSBN1, RSPO3, RXRA, S100P, S1PR3, SAMD11, SAR1A, SCARA5, SCNN1A, SDHD, SEPHS1, SH3GL2, SHISA2, SIPA1L2, SKAP2, SLC12A8, SLC16A6, SLC25A44, SLC27A2, SLC2A3, SLC35A1, SLC35A5, SLC35E2B, SLC38A2, SLC47A1,
SLF1, SLPI, SNAP25, SNCA, SNORD3A, SNORD3C, SNORD3D, SPATS2, SPG11, SPINK13, SPINK4, SPTSSA, STARD3, STAT2, STK32B, STX3, SUB1, SVEP1, SYT11, TAOK1, TESC, TIMELESS, TINF2, TMEM106C, TMEM116,
TMEM156, TMEM9, TMTC1, TNFRSF11B, TOMM20, TSHZ2, TSPAN8, TUT4, UBE2N, UBLCP1, UCHL1, UGGT2, USP34, UST, VAV3, VIPR1, VTI1B, WDSUB1, YAP1, YES1, ZBED1, ZBTB20, ZBTB7C, ZC3H12C, ZDHHC6,
ZNF252P, ZNF395, ZNF791
